# BRD-K67817697

Organism: Homo sapiens
Source: Harmonizome dataset LINCS L1000 CMAP Chemical Perturbation Consensus Signatures
Set type: small molecule perturbation
Association: gene-small molecule associations by differential expression of gene following small molecule perturbation
Measurement: gene expression by L1000 assay

Increased expression (251):
RPL32, SCCPDH, FYCO1, VPS53, SFTPB, EFR3A, TGM2, EBI3, SYNPO, RPL19, JPT2, PECR, CST6, AP2B1, PSMD1, TRAF1, HTR1B, GUCY1B2, MID2, LTBP2, LGALS14, RFTN1, MTUS1, GRIK4, ADCY6,
ANK1, CTPS2, HSD3B1, SFTPA2, STRA6, EPAS1, INVS, SLC34A2, LY6G5C, SERTAD3, MELTF, MTARC2, BMPR2, LIMS1, B3GNT4, IL17RC, P2RX4, METTL16, MAP3K12, ETFA, RPL36AL, RPL3, BIRC3, SLC14A2, TAL1,
DRAM1, CDK2, LAMP3, CDK3, BPIFA1, SLAMF1, CCT8, TAF6L, STK25, CCL22, TMEM131L, CYP27A1, PIK3C2B, ZFYVE21, CACNB3, UBAP2, GRM4, NPY6RP, RBMS2, ITPR2, TMEM8B, EIF5B, ANKRD40, C11orf16, CCDC170,
PIAS3, BCL2L10, EEA1, CROCC, SMU1, SIT1, NFE2L3, PRODH, GRPR, MATN1, NAGA, ZFHX3, LENEP, CELSR1, RANBP2, ATXN1, IFIH1, AICDA, FSTL3, RDH8, SLC39A8, HOXB7, SCNN1G, GJB4, PTPRU,
ALDH3B2, CD80, ITPR3, ANO10, IL18R1, DENND1C, PDK3, SYNGR2, PRR14, H2BC15, DOCK1, GSTA3, COQ6, TESK1, DIPK2B, PTENP1, ATP12A, PODNL1, NDUFAF3, FBXL8, MARCHF6, BDH1, ZMYND8, STX16, DDX1,
ABCD1, ABCB11, RPL13P5, CYP2J2, GPER1, ALDH1A1, NLRP2, HTR1D, CHN1, CYP1A1, TEX28, TNPO1, NFX1, DOCK9, ACSF2, ANKZF1, COL7A1, DBNDD1, FGF5, MIA, LY75, ITGA3, CD163, ALPI, MUC5B,
TNS3, RXFP3, GFRA3, ABCG1, ZNF550, MCTP1, AKAP13, VCP, SACS, STARD5, NEK9, MTNR1A, CAPN10, BMP3, HLA-DQB2, HILPDA, LINC01260, MRE11, LUC7L3, FMO3, PLEKHA1, SUSD5, FDXR, NCDN, APOE,
RUNX2, NEDD9, RFX5, CEP250, TFPI2, TBC1D17, ECH1, SEC14L1, FAM13A, ACVRL1, TYMP, MXD4, FOXK2, CBR3, ALAD, PHACTR4, RPL10, RPL13A, KIF23, LIMS3, TBC1D22A, SHOX, GOLGA1, PSMB8, ADGRG6,
FASN, HUWE1, HERC2, POU3F1, SIX3, ZNF428, DCBLD2, PTGIR, GOLGA2P5, PLP2, SCGB1A1, DGKQ, SFTPD, GFRA1, SPOP, SCN1B, FEZ2, UBXN4, ZMAT3, PSMC4, PAAF1, PAM, SNF8, PCDHA5, ABCA4,
CBX1, HRH3, AMHR2, TRPM6, GJC1, ZNF343, FAT1, RANBP17, MYO1B, FMO4, C3orf36, TMEM140, CENPX, MREG, TLE3, FCN3, TRIM10, TRADD, EPB41L4A, NFKBIE, SERPINB9, FLVCR2, MYH10, C2CD2, ARSA,
DOCK2

Decreased expression (199):
CFL1, KLF2, SLC16A7, WWOX, SH3GL2, TRIB2, TMPRSS11E, ARG2, NLRP3, IL1RN, PTN, CYLC2, ELAVL4, HNMT, TMED2, NKX2-2, TCEAL2, IL1A, SRPK2, ARHGAP6, SLC17A6, HTR2A, CYRIA, NLGN4X, FXYD6,
RASGRP2, VPREB1, ZFP36, S100A12, DPYSL4, NAA50, S100A6, TUBA1B, CTBS, OLFM4, LGR4, LSAMP, DUSP6, RFPL1S, CADPS, PIGK, MED8, NUDT11, RFPL3, DSC2, CTRC, CXCR2, GAN, DDX43, RNF138,
NAMPT, ERLIN2, WTAP, KCNB1, ST8SIA1, TMED7, UPK3A, FRAS1, SPP1, KRTAP9-9, LRRTM4, ATP5F1A, ROPN1B, ASTE1, GMEB2, IFRD1, MORC1, NFASC, SIGLEC15, PRR5L, DGKB, TNFAIP6, STMN2, CCND1, PPP1CA,
MAGEL2, B3GAT1, FPR1, PPP4R3B, FAM13C, FZD1, CDH22, LCMT2, H2AZ1, MAP2, OLIG2, SEPTIN7, KRT10, PNP, ACP3, NR1D2, CLCA4, LPAR4, PCDH17, FGF7, KCND2, P2RY13, IL1B, RP2, DCX,
TMEM38B, CPA1, CX3CR1, INSM1, CNN1, FPR2, PNLIP, MCUB, USP2, B3GALT2, CSRP1, CDKN2D, JAG1, DUSP9, MGAT2, ADCYAP1, PHLDA1, RTN3, ADAMTS5, DNAH17, GMEB1, CEACAM7, TASL, PJA1, SNAPC1,
SYNDIG1, TUBA1C, AFG2B, PIK3CG, ODC1, RNF13, ADGRL2, MAML3, CALCB, HOXD3, PDCL, PIP4K2C, SNIP1, ZNF165, INSL5, LDLRAD4, DEFB126, TLK2, TMX1, NDRG1, CDC6, IL6, LMNA, NAV3, PDZRN4,
CCDC144A, ECSIT, TMEM50A, TYMS, ECM2, KCNE4, TMF1, CA4, PLCXD1, PDSS2, MYNN, ZNF423, LEFTY1, MARCHF3, TCL6, DHRS2, CHTOP, EHD1, SHISAL1, CKAP4, TNFSF13B, ALB, RFC4, RPGRIP1, YRDC,
ZKSCAN7, ZNF492, PID1, MAPK6, SQOR, WASL, ADAMTS20, ZEB2, RNPS1, MAD2L1BP, RYBP, MSL1, CSGALNACT2, ZNF430, FAM204A, ADGRA3, TOE1, CUL5, SOCS6, SATB2, HOXD13, ATP2B1, NR0B1, RIT2
